Organism: Homo sapiens
Source: Enrichr library LINCS L1000 Chem Pert
Set type: genes differentially expressed after treatment with a drug or compound
Resource: https://clue.io/

Up-regulated or higher (16):
CLN5, HUNK, HNRNPH3, TM4SF1, DNAH3, DTX2, PRNP, AK2, ASAP2, KCNMA1, ZNF10, ART3, IFNW1, AFF1, HUS1, HTR5A

Down-regulated or lower (11):
- DERA (deoxyribose-phosphate aldolase)
- CCZ1 (CCZ1 vacuolar protein trafficking and biogenesis associated)
- OXA1L (OXA1L mitochondrial inner membrane insertase)
- CENPM (centromere protein M)
- CCT8L2 (chaperonin containing TCP1 subunit 8 like 2)
- LAX1 (lymphocyte transmembrane adaptor 1)
- TFDP1 (transcription factor Dp-1)
- CHD3 (chromodomain helicase DNA binding protein 3)
- HSPA13 (heat shock protein family A (Hsp70) member 13)
- RFX5 (regulatory factor X5)
- ARHGAP25 (Rho GTPase activating protein 25)

Gene set: CPC020 A375 6H-BRD-K06009608-10.0
